Organism: Homo sapiens
Source: ChEA3 benchmark signatures
Content: genes that go down after a single transcription factor is knocked out, knocked down or overexpressed (GEO study)

Genes (159):
ACKR3 ACTB ACTG1 ANXA2 ARID5B ARL4A ASAP1 ATP5IF1 AURKA BAG3 BAMBI BSG C1QBP CA12 CALM1 CAV1 CD24 CDCA4 CHD7 CKS2 CLDN4 CLDN7 CLIC1 CLU COX6B1
COX6C CPM CRIP2 CRK CYP1A1 DCPH1 DKK1 DNAJA1 DNAJB1 DUSP12 EDN1 EEF1A1 EEF2 EIF1 EIF4A1 EIF5 EIF5A EMP2 ENY2 EPHA4 EPPK1 ERH ERRFI1 FAHD1 FTH1
GATA3 GFRA1 GGNBP2 GMNN GSTM3 H1-0 H2AZ1 HILPDA HMCN1 HMGB3 HNRNPA0 HNRNPH1 HNRNPK HSP90AA1 HSPA8 HSPB1 ID2 ID3 IGFBP5 JPT1 JPT2 JUN KLF6 KRT19 KRT80
KYNU LRR1 LRRC75A LRRFIP1 LSM14A MAL2 MARCKSL1 MAT2A MCM4 MGLL MSX2 MT-ATP6 MT-CO1 MT-CO2 MT-CO3 MT-CYB MT-ND1 MT-ND2 MT-ND4 MT-ND4L MT-ND5 MT-ND6 MTDH MTPN MTRNR2L12
MTRNR2L8 MYL12A NCAM2 NDUFB9 NHERF1 PABPC1 PFN1 PLEKHF2 PPP3CA PPT1 PSMB6 RAD21 RGS16 RHOB RMND1 RNPS1 RPL26 RPL7 RPL8 RPS2 RPS6 RSL1D1 SIAH2 SLC1A5 SLC25A36
SLC25A5 SLC3A2 SLC7A5 SLITRK6 SOX4 SPTSSB SRRM2 ST3GAL1 ST8SIA4 STC2 STMN1 TENT5A TFAP2C THBS1 TK1 TMED9 TMSB10 TMSB4X TRMT10C TSKU TUBB2A TXNDC17 UBB UBE2I UBE2V2
UGT1A6 UTP23 YTHDF2 YWHAB YWHAE YWHAH ZNF146 ZNF706 ZNF75A

Experiment: MYC OE MCF7 HUMAN GSE101738 RNASEQ DOWN
